# BRD-K20492338_2-(2-amino-1H-benzo[d]imidazol-1-yl)-N-benzylquinazolin-4-amine KUC108873N_HEPG2_6.0_h_10.0_um

Organism: Homo sapiens
Source: Harmonizome dataset LINCS L1000 CMAP Signatures of Differentially Expressed Genes for Small Molecules
Set type: small molecule perturbation
Association: gene-small molecule associations by differential expression of gene following small molecule perturbation
Measurement: gene expression by L1000 assay

Increased expression (41):
1060P11.3 ASNS BMP2 CRISPLD2 DDIT4 DENND5A DUSP5 EEF1A2 EZR FADS1 FDFT1 FOSL1 FOSL2 GATA2 HMGCR HMGCS1 HMOX1 HOPX ICAM1 IER3 KDM5D LDLR MAP7 MED13L MSMO1
NPC1 PLCB1 PTGDS RAP1GAP2 RBM3 SCD SCGB1D2 SCGB2A1 SERPINE1 SMAD3 SMPDL3A SQLE SQSTM1 TRIB3 WDR13 ZFP36

Decreased expression (27):
- ANXA1 (annexin A1)
- ARID5B (AT-rich interaction domain 5B)
- CDC20 (cell division cycle 20)
- CDKN2C (cyclin dependent kinase inhibitor 2C)
- CENPF (centromere protein F)
- DLGAP5 (DLG associated protein 5)
- DPYD (dihydropyrimidine dehydrogenase)
- DUSP22 (dual specificity phosphatase 22)
- GAS1 (growth arrest specific 1)
- HOXC6 (homeobox C6)
- HSPA8 (heat shock protein family A (Hsp70) member 8)
- IGFBP5 (insulin like growth factor binding protein 5)
- IL17RB (interleukin 17 receptor B)
- KIF20A (kinesin family member 20A)
- LAMP5 (lysosome associated membrane protein 5)
- PEG3 (paternally expressed 3)
- PEX11A (peroxisomal biogenesis factor 11 alpha)
- PLK1 (polo like kinase 1)
- PTTG1 (PTTG1 regulator of sister chromatid separation, securin)
- RFX5 (regulatory factor X5)
- RPL38 (ribosomal protein L38)
- RPS11 (ribosomal protein S11)
- SLPI (secretory leukocyte peptidase inhibitor)
- STOM (stomatin)
- TNC (tenascin C)
- TOP2A (DNA topoisomerase II alpha)
- YWHAB (tyrosine 3-monooxygenase/tryptophan 5-monooxygenase activation protein beta)
